Silenced gene: OSBPL8
Species: Homo sapiens
Database: CM4AI KOLF21J CRISPRi Gene Perturbation Atlas, Harmonizome

Up-regulated genes (192):
GRAPL, RNF17, GOLGA8N, HES2, LCN15, STEAP4, COX7B2, RAPSN, ERC2, RS1, LBHD1, LHFPL7, MRLN, PCCA, LAIR1, TSPAN8, KASH5, CLDN34, TAT, HADHA, LTF, WBP2, RAB40AL, PRR20G, ACD,
CELA3A, LPO, SIAH3, THPO, ZC3H4, CDC34, CACNA1F, RNASE9, DDX1, SERPINA11, WNT16, SMIM41, AVP, SLC16A7, LYL1, ADAM29, OVOL3, C22orf31, IZUMO3, SPATS1, IFIT2, CD8A, SPACDR, TBX1, ARHGEF33,
OOSP1, IRX5, SAMD11, FABP12, EMP1, HUS1B, APCDD1L, SLIRP, ABCC11, EGFLAM, SLC6A3, DKK1, NPFF, WEE2, ZMAT4, RAD51AP2, VSIG4, SLC25A45, TAGAP, ZNF215, OR8D4, TAS2R5, DSPP, WDR35, TMEM125,
CYP3A43, EPOP, RLBP1, SLC35G5, RIN2, GPRC5C, SLC47A1, CCL25, NKAPD1, PIWIL3, ACSL5, MEOX1, ZNF43, UPK3A, PAX5, DNAJA1, PCDHGB3, FCN3, KCNK15, CD19, ATG4D, TEX29, ZNF436, PDE1B, ATP1A4,
DGKH, RORC, CTXND1, SVOP, LGALS12, PPP1R10, CD8B, HAPLN1, RNF227, GLOD5, IL12RB1, ARHGEF38, TEX38, HLA-DPA1, CLEC4A, PITX3, LIX1, MOBP, GPR83, CEBPG, MARCHF9, BRINP1, CST7, NAP1L5, IFNE,
DLL4, GMFG, DMRT2, C20orf144, TEKT1, SH2D7, PARVG, HCRT, KCNK3, TP63, PFN4, SFTPB, H2BW1, ZNF99, ZPBP, HHLA2, CYP4X1, LGALS9, ARHGAP40, NXF1, OTUD6A, VXN, C1orf162, TNFSF10, DCT,
TTLL2, OR2A7, SIRPB1, CYP4A22, SAMD7, CAGE1, DEFB134, LKAAEAR1, ELAVL4, ALDH3B1, KRT80, AIFM3, ALDH1A1, GPR33, RPS6KA6, GOLGA8M, SYTL4, IDI2, DRC5, ATP10B, PSMB4, SRCAP, EIF4E1B, TRPC7, NOP56,
ZACN, ZNF534, CYP24A1, FGFBP2, DRP2, GSDMA, PRDM7, NXPH3, PRDM6, TBX20, SRM, DRC8, CENPF, C10orf105, WARS1, ITGAD, GRAP2
